PRKCD
Homo sapiens, Enrichr library LINCS L1000 CRISPR KO Consensus Sigs

Set type: genes differentially expressed after knockdown, knockout, mutation or overexpression of the named gene
Resource: https://maayanlab.cloud/sigcom-lincs/#/Download

Up-regulated or higher (246):
S100A10 DLST PRR13 ARG1 MYBPC1 PALLD SERPINH1 CREB3L1 HOXB7 CALB1 CD81 FOSL2 VAV3 NLRP2 RPS26 G0S2 ATP6V1D ASNS CRYBG1 GYPC P3H2 CHP1 MAPK1 MMP9 LASP1
TCL1A GALNT12 AOC1 SLC3A1 IGFBP5 DHRS2 EGR1 ANK2 CDH1 RRAS2 MT1HL1 EZR IGF1R OLFML3 RAD23B CYBA RALA BIRC3 AMMECR1 SLC5A6 ABHD4 HTRA1 KLK10 KLK13 GPM6B
TFF1 ITM2C EMX2 QPRT CNN1 KRT15 PDZK1IP1 CHFR TARP HSPB1 EYA2 DDIT4 ENC1 IGFBP4 MID1 FZD5 CSRP2 ETS1 MMP12 MCL1 RBM34 TMED9 COG7 MT2A TACSTD2
GLDC CAST SLC6A8 MT1H COTL1 TTC39A OGA ACTN1 GADD45B RND3 DIRAS3 PTHLH FOS ODC1 EHD1 DEFB1 TUBB6 TOX MS4A1 PON2 PLCB1 LBH SCGB2A1 ATF3 RUBCNL
IGFBP2 TUFT1 HSPA2 SPR CA12 SPIB ALDOB TNNT1 CITED2 BPGM MKNK2 MAP1LC3B UPP1 PIPOX GALNT11 HERPUD1 HSPA1A ARL4A HSPH1 ERAP2 MT1F CHAC1 RHOB CDH3 IER3
ID2 TFF3 ALAS2 DNAJC7 KLF6 CNOT4 MPO TIPARP INPP5F BTG1 LYN TNFAIP3 RCAN1 GREB1 PRPF4 ACTG2 AHSP MT1G ABCG2 BCL2A1 DNAJB1 ZBTB10 EEF1A2 HMOX1 NUDT4
ASS1 COMMD9 PAPSS2 ALDH8A1 EDN1 SCNN1A FOXL2 CTH BLNK SLC4A4 SLC2A3 SERPINB2 LCP1 GDF15 MAOB RCN1 IER5 SFRP1 CDKN1A RAB3B FTH1 CLEC11A FGF2 MSX1 SALL1
GJA1 PTP4A1 SPATA2L SLC25A13 PHLDA1 FABP7 RAB11FIP1 MBOAT7 TPBG CRYAB SNCA PDZK1 SLC12A1 UGCG FOXG1 PENK VNN1 TUBB2B SLC7A5 MDK TFPI2 KRT19 STAR TPM2 TUBB2A
SERPINE2 CLDN8 HGD PTX3 STC2 RARRES1 NRCAM CDH16 TCN1 GM2A SLC4A1 TRAF4 ZMAT3 MAP4K4 RASGRP1 LEFTY1 OLFM4 KLK11 MAN1C1 CAMK2N1 S100A14 C2CD2 IFI27 TIMM22 CLTB
AK4 RHCG IL1R2 GABRP PROM1 ACOT7 DENND1B MT1X YPEL5 PCTP NES PHLDA2 SLC2A1 RBP1 L1TD1 PNMA8A RNF167 TMEM176A HSD11B2 CA2 HILPDA

Down-regulated or lower (247):
COL15A1, CLIC5, SPOCK1, FRZB, FASN, TNS3, JCHAIN, PLXNB1, CENPB, DNM3, COLEC12, KIF5B, INSIG1, FUT8, FIS1, LIMCH1, PPL, EPS8, FAM216A, BMI1, SCARB2, RNASE1, CCDC92, TPSB2, LZTFL1,
FAP, PLD3, CPB1, RGS1, FBLN2, CXCL14, CPE, PLPP2, TLR4, CFH, WDR6, PRRX1, FCGR2A, FBLN1, A2M, CLEC3B, ASPH, SUB1, TNS2, LAPTM4B, SLC29A1, AKR1C2, IFI44L, RTN1, ITGBL1,
ACAT1, PAFAH1B1, ETS2, FBN1, MXRA5, DNAJA3, OLFML2A, FZD6, OPHN1, MPZL2, PCLAF, RIN2, CASP10, F13A1, PPARG, NID1, DHX30, CDK2AP1, CD93, TNFAIP6, SPARC, PLSCR4, CCP110, SELENOP, IKZF1,
P4HTM, PAQR4, GOLGA8H, FGL2, GRK5, MFAP4, CP, EML3, NNMT, REEP1, OMD, CTSK, BST2, POSTN, DAAM2, SEMA3C, ASPN, PRKCD, CBX1, ITPR3, TPSAB1, MEF2C, ADIRF, TLE2, CLEC2B,
PILRB, S100A2, TPPP3, CCL8, GATA2, COL10A1, TESC, ADIPOQ, AKR1C1, DPYD, IFI44, FADS2, TNFSF10, CCR1, SERPINF1, ELK3, CPNE1, C3, SCD5, PIP, CLGN, ANOS1, ARHGEF3, SLC19A1, DCN,
LOX, XAF1, COL11A1, FCGR2C, PER3, PDGFRL, ADGRF5, CXCL9, APOLD1, MS4A6A, HNMT, SNAP25, PCDH17, HLA-DRA, SLCO3A1, ACSL5, CCL21, HHEX, ID1, RAPGEF5, TASOR2, MEIS1, NUMA1, DLC1, OAS1,
CD14, NELL2, GNG11, VWF, SOX11, ARHGDIB, LAMP2, DCAF10, DKK2, OAS3, NNT, CTBP1, MTA1, SNAI2, NINJ2, FABP4, NRGN, DUSP7, EVI2A, TWIST1, NTRK2, ELN, COL5A1, ABHD3, HLA-DRB1,
CFB, LRRC15, CLU, RCAN2, SRGN, GIMAP6, PLIN1, LRP1, TGFB1, TIMP3, COMP, NFIB, MSLN, ZFPM2, CPS1, SFTPB, PDGFRB, HAT1, MANSC1, NKTR, CILP, PDGFD, S100A4, SLIT2, CYBRD1,
GBP1, LMO3, GAS2, AKR1C3, UQCRQ, GOLGA8A, RGS5, PCP4, DOCK9, TBC1D9, BGN, MAP7, SIX1, PRDX3, CD320, MGP, ADH1B, MAEA, PMP22, TM4SF1, LUM, IFT81, IFRD2, SLK, COL3A1,
CXCL10, HNRNPA3, CSGALNACT1, PTPRM, PLXNC1, GPX2, DPM3, CXCL11, CD163, MTUS1, MS4A4A, ATP9A, SREBF1, SPRY1, ZMIZ1, SERPINI1, RBX1, FZD10, TYMP, CD74, CD44, AHR
